NVP-BHG712_NCI-H460
Homo sapiens, Harmonizome dataset Tahoe Therapeutics Tahoe 100M Perturbation Atlas

NVP-BHG712 perturbation in NCI-H460 cell line (Tahoe Therapeutics)

Set type: drug perturbation
Association: gene-drug perturbation associations by differential expression of gene following drug perturbation
Measurement: gene expression by RNA-seq

Increased expression (100):
- FN1 (fibronectin 1)
- IGFBP3 (insulin like growth factor binding protein 3)
- RPL35A (ribosomal protein L35a)
- RPS3 (ribosomal protein S3)
- RACK1 (receptor for activated C kinase 1)
- RPS12 (ribosomal protein S12)
- RPS19 (ribosomal protein S19)
- RPL31 (ribosomal protein L31)
- RPL37A (ribosomal protein L37a)
- RPS17 (ribosomal protein S17)
- LOC112694756 (uncharaterized LOC112694756)
- RPS27 (ribosomal protein S27)
- RPS6 (ribosomal protein S6)
- RPL34 (ribosomal protein L34)
- RPL37 (ribosomal protein L37)
- SLC25A6 (solute carrier family 25 member 6)
- RPS13 (ribosomal protein S13)
- RPS4X (ribosomal protein S4 X-linked)
- RPLP0 (ribosomal protein lateral stalk subunit P0)
- RPS8 (ribosomal protein S8)
- RPLP1 (ribosomal protein lateral stalk subunit P1)
- EIF4H (eukaryotic translation initiation factor 4H)
- RPS14 (ribosomal protein S14)
- RPL36 (ribosomal protein L36)
- RPL12 (ribosomal protein L12)
- CTSL (cathepsin L)
- RPL11 (ribosomal protein L11)
- BNIP3 (BCL2 interacting protein 3)
- HLA-A (major histocompatibility complex, class I, A)
- B2M (beta-2-microglobulin)
- RPL19 (ribosomal protein L19)
- NDRG1 (N-myc downstream regulated 1)
- FTL (ferritin light chain)
- RPL27 (ribosomal protein L27)
- VIM (vimentin)
- STC1 (stanniocalcin 1)
- MT2A (metallothionein 2A)
- HLA-C (major histocompatibility complex, class I, C)
- LRRFIP1 (LRR binding FLII interacting protein 1)
- RPL7 (ribosomal protein L7)
- FTH1 (ferritin heavy chain 1)
- SMOC1 (SPARC related modular calcium binding 1)
- RPL3 (ribosomal protein L3)
- RPL26 (ribosomal protein L26)
- ESM1 (endothelial cell specific molecule 1)
- RPL9 (ribosomal protein L9)
- EEF2 (eukaryotic translation elongation factor 2)
- HLA-B (major histocompatibility complex, class I, B)
- RPL13A (ribosomal protein L13a)
- HERC4 (HECT and RLD domain containing E3 ubiquitin protein ligase 4)
- RPL30 (ribosomal protein L30)
- TBXT (T-box transcription factor T)
- IGFBP6 (insulin like growth factor binding protein 6)
- CALM1 (calmodulin 1)
- TPT1 (tumor protein, translationally-controlled 1)
- TPI1 (triosephosphate isomerase 1)
- AKAP12 (A-kinase anchoring protein 12)
- NACA (nascent polypeptide associated complex subunit alpha)
- EIF1 (eukaryotic translation initiation factor 1)
- RPS2 (ribosomal protein S2)
- ENO2 (enolase 2)
- SRRM2 (serine/arginine repetitive matrix 2)
- ANXA2 (annexin A2)
- ISG15 (ISG15 ubiquitin like modifier)
- BMP6 (bone morphogenetic protein 6)
- SFTPA2 (surfactant protein A2)
- RPL35 (ribosomal protein L35)
- EGR1 (early growth response 1)
- STC2 (stanniocalcin 2)
- HSPA8 (heat shock protein family A (Hsp70) member 8)
- NTN4 (netrin 4)
- ITGA2 (integrin subunit alpha 2)
- RPL17-C18orf32 (RPL17-C18orf32 readthrough)
- PPP1R15A (protein phosphatase 1 regulatory subunit 15A)
- PLEC (plectin)
- RPL41 (ribosomal protein L41)
- LOC102724023 (glutamine amidotransferase class 1 domain containing 3B)
- RPL18 (ribosomal protein L18)
- GNPDA1 (glucosamine-6-phosphate deaminase 1)
- RPL29 (ribosomal protein L29)
- SEPTIN9 (septin 9)
- KRT19 (keratin 19)
- RPS20 (ribosomal protein S20)
- TOMM7 (translocase of outer mitochondrial membrane 7)
- ASTN2 (astrotactin 2)
- EEF1B2 (eukaryotic translation elongation factor 1 beta 2)
- AHNAK2 (AHNAK nucleoprotein 2)
- OLFML2A (olfactomedin like 2A)
- IFIT1 (interferon induced protein with tetratricopeptide repeats 1)
- CLMP (CXADR like cell adhesion molecule)
- KRT18 (keratin 18)
- ITGB8 (integrin subunit beta 8)
- CD44 (CD44 molecule (IN blood group))
- SH3KBP1 (SH3 domain containing kinase binding protein 1)
- SHMT2 (serine hydroxymethyltransferase 2)
- RPL21 (ribosomal protein L21)
- KLF10 (KLF transcription factor 10)
- SLK (STE20 like kinase)
- RPS25 (ribosomal protein S25)
- AP2M1 (adaptor related protein complex 2 subunit mu 1)

Decreased expression (100):
- PDE4D (phosphodiesterase 4D)
- ASPH (aspartate beta-hydroxylase)
- GAPDH (glyceraldehyde-3-phosphate dehydrogenase)
- PDE10A (phosphodiesterase 10A)
- EFNA5 (ephrin A5)
- MYOF (myoferlin)
- LIMCH1 (LIM and calponin homology domains 1)
- HSPA5 (heat shock protein family A (Hsp70) member 5)
- NAMPT (nicotinamide phosphoribosyltransferase)
- NALF1 (NALCN channel auxiliary factor 1)
- UBC (ubiquitin C)
- COL5A2 (collagen type V alpha 2 chain)
- TXNRD1 (thioredoxin reductase 1)
- FNDC3B (fibronectin type III domain containing 3B)
- PSD3 (pleckstrin and Sec7 domain containing 3)
- PCBP3 (poly(rC) binding protein 3)
- NRCAM (neuronal cell adhesion molecule)
- TRIO (trio Rho guanine nucleotide exchange factor)
- GBE1 (1,4-alpha-glucan branching enzyme 1)
- EIF4A1 (eukaryotic translation initiation factor 4A1)
- TM4SF1 (transmembrane 4 L six family member 1)
- PDE3A (phosphodiesterase 3A)
- AGAP1 (ArfGAP with GTPase domain, ankyrin repeat and PH domain 1)
- RPS27A (ribosomal protein S27a)
- NPM1 (nucleophosmin 1)
- CDH11 (cadherin 11)
- DPP10 (dipeptidyl peptidase like 10)
- COL4A5 (collagen type IV alpha 5 chain)
- HSP90AB1 (heat shock protein 90 alpha family class B member 1)
- SEMA3A (semaphorin 3A)
- SMYD3 (SET and MYND domain containing 3)
- OGA (O-GlcNAcase)
- HSP90B1 (heat shock protein 90 beta family member 1)
- PLCB1 (phospholipase C beta 1)
- PRKN (parkin RBR E3 ubiquitin protein ligase)
- PTPRM (protein tyrosine phosphatase receptor type M)
- CRIM1 (cysteine rich transmembrane BMP regulator 1)
- IMMP2L (inner mitochondrial membrane peptidase subunit 2)
- NUCKS1 (nuclear casein kinase and cyclin dependent kinase substrate 1)
- GRAMD1B (GRAM domain containing 1B)
- BASP1 (brain abundant membrane attached signal protein 1)
- PCBP2 (poly(rC) binding protein 2)
- USP34 (ubiquitin specific peptidase 34)
- CACNA2D3 (calcium voltage-gated channel auxiliary subunit alpha2delta 3)
- RBM39 (RNA binding motif protein 39)
- TMSB10 (thymosin beta 10)
- CXCL8 (C-X-C motif chemokine ligand 8)
- PLEKHA5 (pleckstrin homology domain containing A5)
- HNRNPA2B1 (heterogeneous nuclear ribonucleoprotein A2/B1)
- LSAMP (limbic system associated membrane protein)
- PRELID2 (PRELI domain containing 2)
- NAP1L1 (nucleosome assembly protein 1 like 1)
- TGFBR1 (transforming growth factor beta receptor 1)
- ELL2 (elongation factor for RNA polymerase II 2)
- DST (dystonin)
- PTMA (prothymosin alpha)
- GDA (guanine deaminase)
- ATP1B3 (ATPase Na+/K+ transporting subunit beta 3)
- P3H2 (prolyl 3-hydroxylase 2)
- NT5C2 (5'-nucleotidase, cytosolic II)
- PDLIM5 (PDZ and LIM domain 5)
- RBMS3 (RNA binding motif single stranded interacting protein 3)
- PM20D1 (peptidase M20 domain containing 1)
- CANX (calnexin)
- CSGALNACT1 (chondroitin sulfate N-acetylgalactosaminyltransferase 1)
- ASH1L (ASH1 like histone lysine methyltransferase)
- EPB41L3 (erythrocyte membrane protein band 4.1 like 3)
- AHNAK (AHNAK nucleoprotein)
- TNPO1 (transportin 1)
- TOP2A (DNA topoisomerase II alpha)
- SPAG9 (sperm associated antigen 9)
- NEK7 (NIMA related kinase 7)
- SFPQ (splicing factor proline and glutamine rich)
- FLNB (filamin B)
- PTGR1 (prostaglandin reductase 1)
- MBD5 (methyl-CpG binding domain protein 5)
- ENO1 (enolase 1)
- ZNF638 (zinc finger protein 638)
- VCL (vinculin)
- AGFG1 (ArfGAP with FG repeats 1)
- FUS (FUS DNA/RNA binding protein)
- BIRC6 (baculoviral IAP repeat containing 6)
- SRPK2 (SRSF protein kinase 2)
- SLC2A13 (solute carrier family 2 member 13)
- CTNNA1 (catenin alpha 1)
- ARID4B (AT-rich interaction domain 4B)
- VMP1 (vacuole membrane protein 1)
- USP9X (ubiquitin specific peptidase 9 X-linked)
- TFPI2 (tissue factor pathway inhibitor 2)
- RGS2 (regulator of G protein signaling 2)
- MAML3 (mastermind like transcriptional coactivator 3)
- KMT2C (lysine methyltransferase 2C)
- DGKD (diacylglycerol kinase delta)
- NPAS2 (neuronal PAS domain protein 2)
- KYNU (kynureninase)
- PCDH15 (protocadherin related 15)
- PRKD3 (protein kinase D3)
- DOCK4 (dedicator of cytokinesis 4)
- PDIA4 (protein disulfide isomerase family A member 4)
- SRGN (serglycin)
